# K562_SNS-314 Mesylate_1µM_24h

Organism: Homo sapiens
Source: Harmonizome dataset Sci-Plex Drug Perturbation Signatures
Set type: drug perturbation
Association: gene-drug perturbation associations by differential expression of gene following drug perturbation
Measurement: gene expression by RNA-seq

SNS-314 Mesylate 1µM perturbation in K562 cell line at 24h timepoint (Sci-Plex)

Increased expression (500):
STXBP5, ANK3, FGF13, MUSK, EXOC4, FAM13A, MARCHF3, AFF1, P4HA1, SMYD3, VPS13B, NFIA, NIPBL, MED13L, CPED1, CDC42BPA, GOLGA4, TBL1XR1, DYRK1A, HBG1, HMBOX1, CHCHD3, MAN1A1, RUNX1, FBXO11,
MAP3K5, NETO2, PPIL2, UBE2D3, ST6GAL1, FARS2, GMPR, ELF2, UNC13D, RORA, CRKL, RPS6KA3, DYNC2I1, AKAP9, QKI, SLC25A21, SLC25A37, ZEB2, TNRC6B, UBE2H, LEPROT, H2AC6, R3HDM1, ADGRV1, RTN4,
ADAMTS3, HS2ST1, HBG2, INVS, GDNF, BRAF, PDIA3, UHMK1, HNRNPC, ASH2L, USP15, SSBP3, TXNDC12, SUMF1, RNF138, DMD, ERC1, STIL, RLF, AFDN, FNBP4, DCAF6, PTPN7, KDM6A, LATS1,
PI4KA, SFMBT2, CERT1, PTPRB, RPLP1, CD46, ELOVL6, PRIM2, ZMYND8, MCCC1, EMC3, SASH1, GBE1, FBXL20, HM13, OLA1, TYW1B, ADGRB3, HERC1, UBE2L3, PIK3CB, CNST, EPS15, CKAP2, RAPGEF2,
COA1, PARD3B, SERPINA2, PCDH9, STRN, ELP4, NBR1, YME1L1, RBM33, NCAM2, NSD3, RAB10, KHDRBS1, HEATR5B, KLHL20, PHF14, ENTPD5, ZFPM2, ACSL3, ACSM3, PFKFB4, SRPK2, PHKB, NKTR, KIDINS220,
DCP2, CCDC66, RC3H1, UBE3D, ENSA, ABHD3, CTNNA1, PRRC2B, BMPR2, TRAK1, DENND4A, PDLIM5, ARID1B, POLR2A, TENM1, TTC7B, MFGE8, SET, M6PR, COLGALT1, TMEM87A, KIF3B, PRR14L, SAMSN1, HIP1,
MKLN1, HIVEP1, RCOR1, PCCA, ECD, NOL10, GALNT5, FERMT3, XKR3, CHAF1A, SNAP29, CR1L, PICALM, UBE2B, DAND5, NUCB1, UBE3C, NCOA1, TNRC6C, ST8SIA6, TRIM38, NLK, POM121, KDM7A, UBR5,
YEATS2, ZFAND6, CREB3L2, UBE2E3, RPS29, ROCK2, RAB11FIP1, CCDC91, TYK2, AFTPH, SERP1, PBRM1, MGME1, TBC1D14, TMEM164, TIMM23B, MARK2, ZCCHC7, USP9X, MBD5, MAP3K8, RAB27B, HMMR, NEBL, HBA2,
RNF4, KDM4C, RPL23A, IREB2, DOCK8, TFPI, ARL8B, LRCH3, ARHGEF2, ATG4B, SPIDR, MDK, KMT2E, SYCP2L, SORCS1, ADGRE2, SOS1, CNTN5, FNDC3A, WDR70, SMG7, H3-3B, YWHAE, IDH2, IARS1,
BRD4, ACER3, SLC10A7, SORT1, RPS6, EIF2S1, MBTD1, PHF21A, RAP1A, TAF1, RPL4, TBL1X, DOCK2, RNF121, CLTCL1, LDB2, APTX, GPC5, PPP3CC, KEL, GNB1, TRA2A, ACD, SIMC1, HIPK3,
ANKRD28, RNF217, KDM2A, WASF2, KAZN, RNF145, CD55, MYSM1, XPO7, PDIA6, ACVR1, CDK19, VCP, C2CD3, RPLP0, SAFB, BUD23, WASL, DTNBP1, UQCRH, BET1, MSR1, CREBBP, LMNA, HERC4,
PIGU, WRN, RPL15, HCFC1, PRR16, ABHD2, N4BP2L2, PHLPP1, RNF216, LRP6, FAM20B, XPO6, ELAPOR2, GOLM2, PLEKHA5, PRKRIP1, WAPL, GRB10, MORF4L1, VPS13D, PLEKHA2, OSBP, MTHFD2L, TTC19, ERC2,
H2BC11, WDR44, CCNC, IBTK, EIF2AK3, UBE2K, RPL3, BID, HOMER2, INTS10, DDX6, MYO9B, NUP62, COG5, SUPT16H, HIBADH, SUCO, TARS1, VIM, RNF115, VPS4B, ARID4A, XRRA1, TMEM267, RFX7,
GNA12, PPP2R3C, CHORDC1, CCT2, RPL31, RTF2, B4GALT5, STEAP1B, SLC6A4, METTL8, YTHDF3, CEP20, WNK1, SWI5, GRIPAP1, PCNT, STK26, PIK3CA, HADHB, CASTOR2, LAMP1, MORC3, RPL30, NAA15, SHPRH,
VWA8, RHOBTB3, ZMYM2, TBCK, CDK5RAP2, MACO1, R3HDM2, RAB6A, ABCC4, COPA, DYM, ARHGEF12, MARF1, ICA1, FAM222B, STAT5B, HEATR5A, ETFA, CERS6, GOLPH3L, ITPR1, MAN1A2, MED23, SLC9A8, ASAH1,
COX5A, EIF4E, SUGP2, AGAP1, GCC2, RAB8B, LRRC4B, ZC3HAV1, TRAPPC8, SNX13, ICE2, PPM1E, SMURF2, ECM1, ARIH1, RAB2A, CLASP1, INTS2, NOL9, PHIP, CDC73, H2BC4, COLGALT2, UXT, SCAF8,
NBAS, ATAD2B, EXOC3L2, TRMT2A, PDSS2, RB1CC1, B3GALNT2, ZER1, HBZ, MCUR1, SF3B1, SFSWAP, PDE7A, ANKRD10, MARCHF8, LIN54, SOD2, MLH1, MEGF9, CTDSPL2, CAPNS1, CISD2, ATP5F1C, GALNT12, IPPK,
CMC1, ATP1A4, DLC1, ALG8, FCHSD2, PTGER3, LMBRD1, RBMX, DSG2, CNOT6, PTPN12, RAD17, IGSF1, RPS6KA5, CALN1, PDLIM1, TNNT1, PPP1R12B, APOE, FKBP14, SESN1, LTBP1, TMEM41A, MIS18BP1, ZNF282,
CAPRIN1, NUP54, RNF24, ANKS1A, UTRN, ZFYVE9, KIF14, RAP1GDS1, ANKIB1, TTC28, GOPC, RRBP1, DMXL2, SH3GL3, TACC1, DIAPH3, ODF2, OXSR1, TMEM184C, STX8, PPIA, MTMR1, TBK1, SPG11, KDM2B,
GALK2, ZNF143, UPF1, BPTF, ODR4, ADPGK, ADAMTSL4, USPL1, CASS4, HSDL2, GPBP1, CABIN1, ATP5F1D, KRTAP11-1, RBM26, LYPLAL1, BRIX1, AFF4, ANKMY1, AFG2A, GATAD1, CTDSPL, COMMD1, KPNA1, MSL2

Decreased expression (500):
PRKCB, MACF1, IPO7, CHD4, CTBP2, KRT8, SMIM44, IMMP2L, ARL15, LOC112694756, P4HB, IQGAP1, EIF4G1, KANSL1, SQLE, HLCS, ACACA, STRN3, ASPM, VAPA, FAF1, MAP4, HSP90AB1, ANKRD11, ECPAS,
MKI67, EIF2B3, HSP90B1, ENO1, ANKRD17, SND1, CMIP, PTP4A2, NAA25, ACSS2, FDFT1, WAC, RSRC1, FAM168A, AGO3, KPNB1, LRPPRC, SLC6A6, RPS16, TMEM209, CDC27, EPB41, NUFIP2, FLNA, DIAPH1,
HSP90AA1, MAML2, DLG5, SCARB1, SEC24B, TPX2, RACK1, HADHA, EPHB6, PRKDC, FBXO42, HNRNPU, TRAPPC9, SCMH1, VPS13C, C6orf89, TNPO3, ZFC3H1, BICD1, TNIK, HP1BP3, KNTC1, SMURF1, MLLT10, KAT6A,
RNF168, KCNQ5, NPLOC4, RPL22, SEPTIN9, YARS1, VPS72, TGFB1, DDX56, DNAJC1, MBNL1, ZZZ3, NPEPPS, ZFAND3, UBE2D2, SMC4, CAPN15, CDK8, TRAP1, BRWD1, CCND3, SCAF11, CRADD, DCAF10, TXNRD1,
KIF13A, KIF5B, NCAPG2, RNF213, ZNRF3, KIF21A, MAP2K1, C21orf58, DSCAM, CSE1L, ZNF367, HERC2, ABCA3, NRDC, ANGPT1, TNPO1, BAZ1B, TPM4, PAN3, RPL19, DIP2B, TRIM28, ACTN4, RCL1, ZNF207,
ST3GAL3, KHSRP, GNPDA1, KLHDC10, RBM6, PPP2R5C, KSR1, TMEM181, ASXL2, ERI3, SLC2A1, RBM20, SUMO2, LIMA1, DOCK11, JARID2, KIF2C, GPHN, PLIN4, EZH2, IGF2BP3, HDAC4, STAT5A, MYB, MED12,
UBE2G1, URI1, LSM14A, MVD, RPS19, CENPF, AP2B1, TMEM245, ALDH1A2, DNAJC11, ACTR3, FANCD2, TBCE, CNTNAP2, ZNF124, NUP98, CMTM4, MICAL3, AP3M1, SRRM1, KPNA6, FOXJ3, COG8, RDX, FGD6,
UBE2O, HOMER1, PHYKPL, SKIC3, STIP1, KTN1, SZRD1, RPL37, DYNC1H1, METAP1, CCNI, ZNF83, ATP13A3, YES1, NLN, PTPRA, FAM178B, DLK1, CHEK2, NAE1, CELF1, DESI2, ANKFY1, SNX9, DLGAP3,
DNAJC5, PRELID2, IGF1R, INO80D, ARB2A, DNMT1, ETF1, PITPNA, RPL11, SMAD3, ACAP2, PHACTR4, ARHGAP15, CHD9, CUTA, CHKA, CCDC47, PABPC4, PPP2R5A, SMCHD1, NCOA7, VCL, ATXN10, ELP3, MAPK14,
GLG1, RANBP10, CDYL, SPOP, CCT3, CDC42SE2, CCT5, ATAD3A, TGFBR3, BLTP1, MED13, NFE2L2, FLOT1, GART, TUBGCP4, MYL6, BSG, TRPC4AP, UBE2Z, NVL, SGMS1, MYH9, YWHAZ, HDAC8, MPHOSPH9,
LUZP1, CCT4, OCIAD1, MFSD12, ECHDC1, SLC39A10, EIF4B, CTNNBL1, CD2AP, ANP32B, NCOR1, THOC2, MAPK6, FOXK1, ACIN1, CASC3, PRC1, IST1, TMEM41B, CHCHD2, POLR1A, CLINT1, ATF7IP2, RPS28, BTBD7,
KMT2A, UBR1, MITF, GTF2I, FGGY, KDM5A, FN1, PRKCA, ABCB10, SCAP, ZNF800, ATAD5, BAZ1A, FAM13B, TRIR, SEMA3A, OS9, ATXN2, ACTR2, CNKSR3, OGT, CELF2, KRT18, ZNF148, CDK13,
CFDP1, CHD8, CDIN1, TBCD, WARS1, CNOT4, LRIG1, LYRM7, RNF149, NSUN4, LSM12, SLC38A1, CEP192, PARVB, SPTA1, NOL7, MAP3K4, TEAD1, EFHC2, RCSD1, SACK1A, ATP2A3, EIF3E, CCDC88C, TUT4,
POMZP3, RUSC2, TPST2, FUBP3, PTP4A3, PPP2R5E, CFH, MED27, RPS9, MFHAS1, CNOT10, PA2G4, FAF2, SIRAL2, KYAT3, REEP3, AKR1B10, MORF4L2, FLNB, RPLP2, RPS3, VMP1, PLCL1, RILPL1, TMLHE,
PTPN4, LNPEP, TTC3, KDM4B, DIS3L, KIF20B, VGF, PPP4R1, PSMC3, RCC1L, JAK1, PHB2, MCAM, LDLRAD3, SEPTIN7, UBB, PITPNM2, SCAF4, DOCK7, TESK2, EGFL7, CDC25C, TAF15, CRPPA, PTGFRN,
SEC63, SMPD4, POMP, KCTD3, PPP1CA, TECPR2, MAST2, PDIA4, SMARCA2, SLA2, WDFY1, SREBF2, EIF5AL1, OPA3, NOL11, CDKAL1, UBAP1, KRT19, SMG6, GALNT1, BRAT1, MICALL1, PUS7L, IPO11, PCDHB16,
LMAN1, SSRP1, MMS22L, CUL2, FAR1, MACROD1, ITPRID2, ATP6V0A1, HS3ST3A1, BLM, TUBB6, GRK3, TULP4, RPS17, RAB27A, AGPS, CAPZA1, SIL1, CEP295, SSR2, SLC16A1, GTPBP10, TOM1L1, RALGDS, BRD10,
CDC50A, SBNO1, DPP9, ATP5MC3, DMWD, THUMPD1, SACK1D, NOLC1, AURKB, FOXK2, RAN, TTC21B, NT5DC1, FARSA, ZNF644, CHERP, LRRFIP2, TRIM37, YDJC, SEC13, MCM8, UBN1, AXIN1, ABI1, SUPT3H,
CLU, WWP2, PPP4R3A, TXNDC11, SNRPA, COXFA4, SEC61A1, PACSIN2, DNAJB6, GFOD1, MAP4K4, NEDD4L, ZFP36L2, GPC6, ATP5F1B, RFC2, BCL2L13, GFOD2, HSPB1, ETNK1, ZHX3, GAPVD1, PDE4DIP, MAPKBP1, USP25,
CARD11, DIXDC1, EIF1, TDRD3, NIBAN1, LMBR1, AGPAT5, FNIP2, UROD, CDC45, DDX54, AGO1, DHRS7B, DHX30, PPARD, PDP2, STK24, CAPN1, VRK1, ZNF106, RCC1, APRT, RAP1B, VPS36, RSL24D1
